# TCEAL6

Organism: Homo sapiens
Source: CM4AI KOLF21J CRISPRi Gene Perturbation Atlas, Harmonizome

Up-regulated genes (339):
SURF1, MS4A15, CDNF, ZNF577, EXD1, F13A1, TAS1R1, LSMEM2, EBP, FAAP20, TUBA3D, CAMK1G, PIK3R2, RAP1A, LMNTD1, ZCCHC12, OSBPL7, PABPC1L2B, IAPP, P2RY2, IDO2, B3GNT4, XPOT, RBBP4, PEX11G,
IL32, KMO, CEP76, RIBC1, TMEM179, HIPK1, NDUFAF6, RFPL2, ADGRE3, SAR1B, APPL1, MMP28, BHLHA9, PARD3B, KCNK4, GNRH1, ANPEP, PRR33, CSNK2A3, MS4A4A, LSP1, SCAND3, LUC7L3, APOL2, DAAM2,
PDZRN4, MICALL2, MAP3K3, LTBP2, ATP9B, CMTM5, IDUA, TTC36, ZAR1L, RAPSN, CCN3, CEP95, SIAE, STAB2, CMTM1, PODNL1, KLK15, IGF1, FERMT2, TDRD12, ECD, SAMD4A, SGK2, FOXP2, ASMT,
SLC8A3, C3AR1, LINC02798, LAMB3, GALNT15, SLC37A2, IRGM, LAIR1, SAPCD1, TBX10, LGALS2, MIXL1, CLEC2A, MRPL57, KIAA1586, SLC37A3, MFN2, FABP12, RTP1, LRP5, UPK3B, MROH8, SCN7A, BIK, ZSCAN16,
TEX19, ARHGDIB, INPP5B, PLS1, CCNE2, PHF11, CITED1, ASB12, OTX1, SLC38A3, ADAM18, FITM2, TMCO2, MLANA, FAT2, PCDHB9, FAM221A, DCDC2B, CFAP100, KCNJ13, ZNF556, SMIM43, POU3F4, CCDC178, AOC2,
DNAH6, TRAPPC2, ACADL, SLC5A5, PTGDS, TPH1, STEEP1, PRSS27, TRIM73, KCNK2, RIBC2, CRACDL, FSHR, ANKRD37, MS4A5, SFTPD, DSPP, DQX1, AKAP8, ROM1, RHOU, SPN, SLC46A3, FRMD1, SLC6A1,
FNDC3A, FER1L6, DES, ADAM9, TSLP, ANAPC2, F5, FRZB, EPHX2, HOXB3, ANXA8, KRTAP13-4, ANKRD18A, SETSIP, BEST4, RTL1, RNF20, CRACR2A, PCLO, FGF22, CCDC85B, CX3CL1, EPPIN, KIRREL2, ZNF831,
CIMIP5, CD86, ZMYND12, CD53, FZD1, TMEM175, CLBA1, INSL6, CPLANE2, LRRD1, MZB1, PLA2G5, TCF12, A1CF, MYO3B, ZNF165, PARD6B, SLX4IP, LYG1, NMRK2, FETUB, MRAS, ZNF398, SMIM41, MSI2,
PABPC4L, FOLR1, COMMD7, TAPBPL, WASHC3, HUNK, RGS19, CEP15, CLRN2, CAMKK1, MAP1LC3C, PCDHB4, ARHGEF33, SFRP5, PPP1R9B, CCDC38, SNPH, WDR93, F2, RASSF6, IGFBP3, MPC1, CIBAR2, GCSAM, ADAMTSL2,
SLC49A3, IL1R1, FAM167A, RGPD5, GOLGA6L7, PEX12, GUCY2D, IMPG1, NPIPB9, NCR3LG1, PRAP1, CPZ, RNF227, FCGBP, FAM25G, F10, TCTN1, ELMO3, TRIM13, MS4A4E, OVGP1, COL28A1, ITIH4, ZNF415, MCAM,
TFEB, AMER1, TMEM88, BCL2L10, BTNL8, PSMA8, ALS2CL, TMPRSS4, KCNK3, TMT1B, STING1, NYAP1, MEIKIN, AIFM3, GAL3ST4, BEST1, BTLA, RIMBP2, ADCY4, OR52H1, TRPV3, FBXO32, INSL3, ZC3H7B, HCRT,
MTX2, PRAM1, TMEM132D, LVRN, RNF10, CSRP1, ORM2, PLGLB1, MAEL, ARMC12, DHRS7C, LDHD, RAG2, ZNF277, CMKLR1, TP53AIP1, FNDC8, MIDEAS, DUSP15, SLC22A6, FCGR2A, ESF1, VENTX, SGSH, RNASE4,
ADAD2, ZNF285, CLDN19, CMTM2, ADAM8, CIMAP2, EVI2A, MECOM, GSPT1, TAMALIN, BEST2, CROCC, ALPK1, FNIP1, AMN, APOF, PFKFB2, GJA4, SMAD9, SLC25A33, UBXN1, DPCD, SRSF8, USP6, STK39,
GPRC5C, SULT1A3, RAB36, WFDC13, EGFL8, PCP4L1, XIAP, CPXM1, SLC6A12, ZNF99, CCDC81, CDK14, NUP133, A4GALT
